# Diammonium Glycyrrhizinate_RKO

Organism: Homo sapiens
Source: Harmonizome dataset Tahoe Therapeutics Tahoe 100M Perturbation Atlas
Set type: drug perturbation
Association: gene-drug perturbation associations by differential expression of gene following drug perturbation
Measurement: gene expression by RNA-seq

Diammonium Glycyrrhizinate perturbation in RKO cell line (Tahoe Therapeutics)

Increased expression (100):
- HDAC9 (histone deacetylase 9)
- EEF2 (eukaryotic translation elongation factor 2)
- FRMD6 (FERM domain containing 6)
- RPL3 (ribosomal protein L3)
- PABPC1 (poly(A) binding protein cytoplasmic 1)
- RPS3 (ribosomal protein S3)
- RPL23 (ribosomal protein L23)
- RPL11 (ribosomal protein L11)
- DLC1 (DLC1 Rho GTPase activating protein)
- MCTP1 (multiple C2 and transmembrane domain containing 1)
- TMSB10 (thymosin beta 10)
- TRIO (trio Rho guanine nucleotide exchange factor)
- RUNX1 (RUNX family transcription factor 1)
- HIVEP2 (HIVEP zinc finger 2)
- ENO2 (enolase 2)
- STC1 (stanniocalcin 1)
- SAMD4A (sterile alpha motif domain containing 4A)
- CALD1 (caldesmon 1)
- RPS4X (ribosomal protein S4 X-linked)
- HMGA1 (high mobility group AT-hook 1)
- TTR (transthyretin)
- RPL8 (ribosomal protein L8)
- MCL1 (MCL1 apoptosis regulator, BCL2 family member)
- GARS1 (glycyl-tRNA synthetase 1)
- TEAD1 (TEA domain transcription factor 1)
- P4HA1 (prolyl 4-hydroxylase subunit alpha 1)
- BIRC6 (baculoviral IAP repeat containing 6)
- RACK1 (receptor for activated C kinase 1)
- INTS6 (integrator complex subunit 6)
- KMT2E (lysine methyltransferase 2E (inactive))
- EPB41L2 (erythrocyte membrane protein band 4.1 like 2)
- NDRG1 (N-myc downstream regulated 1)
- UAP1 (UDP-N-acetylglucosamine pyrophosphorylase 1)
- HERC4 (HECT and RLD domain containing E3 ubiquitin protein ligase 4)
- IGF2BP2 (insulin like growth factor 2 mRNA binding protein 2)
- ATP13A3 (ATPase 13A3)
- ZFP36L1 (ZFP36 like 1 zinc finger CCCH-type)
- RPL12 (ribosomal protein L12)
- SRRM2 (serine/arginine repetitive matrix 2)
- KMT2C (lysine methyltransferase 2C)
- LAMB3 (laminin subunit beta 3)
- RPL7 (ribosomal protein L7)
- RPL21 (ribosomal protein L21)
- PBX3 (PBX homeobox 3)
- CRIM1 (cysteine rich transmembrane BMP regulator 1)
- PCBP2 (poly(rC) binding protein 2)
- HLA-A (major histocompatibility complex, class I, A)
- RPL18 (ribosomal protein L18)
- NUP58 (nucleoporin 58)
- RPL26 (ribosomal protein L26)
- DENND1A (DENN domain containing 1A)
- SBF2 (SET binding factor 2)
- FTL (ferritin light chain)
- SETD5 (SET domain containing 5)
- SON (SON DNA and RNA binding protein)
- DIAPH3 (diaphanous related formin 3)
- SRRM1 (serine and arginine repetitive matrix 1)
- GLS2 (glutaminase 2)
- RCOR1 (REST corepressor 1)
- ITGB1 (integrin subunit beta 1)
- HSP90AB1 (heat shock protein 90 alpha family class B member 1)
- PDIA6 (protein disulfide isomerase family A member 6)
- BRD4 (bromodomain containing 4)
- RPS19 (ribosomal protein S19)
- LPP (LIM domain containing preferred translocation partner in lipoma)
- ZSWIM6 (zinc finger SWIM-type containing 6)
- PPP1R15A (protein phosphatase 1 regulatory subunit 15A)
- SFPQ (splicing factor proline and glutamine rich)
- USP9X (ubiquitin specific peptidase 9 X-linked)
- FMNL2 (formin like 2)
- RPS17 (ribosomal protein S17)
- EEF1A1 (eukaryotic translation elongation factor 1 alpha 1)
- PHLDA1 (pleckstrin homology like domain family A member 1)
- SEMA3A (semaphorin 3A)
- APLP2 (amyloid beta precursor like protein 2)
- ARHGEF28 (Rho guanine nucleotide exchange factor 28)
- SND1 (staphylococcal nuclease and tudor domain containing 1)
- VMP1 (vacuole membrane protein 1)
- ARL6IP1 (ARL6 interacting reticulophagy regulator 1)
- FOXO3 (forkhead box O3)
- COG5 (component of oligomeric golgi complex 5)
- SBNO1 (strawberry notch homolog 1)
- UBR5 (ubiquitin protein ligase E3 component n-recognin 5)
- HMGA2 (high mobility group AT-hook 2)
- ATP1B3 (ATPase Na+/K+ transporting subunit beta 3)
- IQCJ-SCHIP1 (IQCJ-SCHIP1 readthrough)
- EEF1G (eukaryotic translation elongation factor 1 gamma)
- CALU (calumenin)
- ASCC3 (activating signal cointegrator 1 complex subunit 3)
- LOC112694756 (uncharaterized LOC112694756)
- NFAT5 (nuclear factor of activated T cells 5)
- CORO1C (coronin 1C)
- CCNL1 (cyclin L1)
- B2M (beta-2-microglobulin)
- FNDC3B (fibronectin type III domain containing 3B)
- ERO1A (endoplasmic reticulum oxidoreductase 1 alpha)
- SPTAN1 (spectrin alpha, non-erythrocytic 1)
- POTEF (POTE ankyrin domain family member F)
- CLTC (clathrin heavy chain)
- ETS1 (ETS proto-oncogene 1, transcription factor)

Decreased expression (100):
- ZNF438 (zinc finger protein 438)
- ARHGAP22 (Rho GTPase activating protein 22)
- TPT1 (tumor protein, translationally-controlled 1)
- HSPD1 (heat shock protein family D (Hsp60) member 1)
- IFI16 (interferon gamma inducible protein 16)
- IMMP2L (inner mitochondrial membrane peptidase subunit 2)
- STAT1 (signal transducer and activator of transcription 1)
- ACTG1 (actin gamma 1)
- ZEB1 (zinc finger E-box binding homeobox 1)
- MTAP (methylthioadenosine phosphorylase)
- KPNB1 (karyopherin subunit beta 1)
- EIF2AK2 (eukaryotic translation initiation factor 2 alpha kinase 2)
- C2CD2 (C2 calcium dependent domain containing 2)
- ASPH (aspartate beta-hydroxylase)
- SMURF2 (SMAD specific E3 ubiquitin protein ligase 2)
- HNRNPA2B1 (heterogeneous nuclear ribonucleoprotein A2/B1)
- RAD51B (RAD51 paralog B)
- SIPA1L1 (signal induced proliferation associated 1 like 1)
- IFI6 (interferon alpha inducible protein 6)
- NAV3 (neuron navigator 3)
- TM4SF1 (transmembrane 4 L six family member 1)
- HNRNPD (heterogeneous nuclear ribonucleoprotein D)
- GAPDH (glyceraldehyde-3-phosphate dehydrogenase)
- VEPH1 (ventricular zone expressed PH domain containing 1)
- RPL38 (ribosomal protein L38)
- TMEM156 (transmembrane protein 156)
- PARP4 (poly(ADP-ribose) polymerase family member 4)
- EXT1 (exostosin glycosyltransferase 1)
- SP100 (SP100 nuclear body protein)
- RIGI (RNA sensor RIG-I)
- SUPT3H (SPT3 homolog, SAGA and STAGA complex component)
- MAPKAP1 (MAPK associated protein 1)
- FRMD4A (FERM domain containing 4A)
- TFPI (tissue factor pathway inhibitor)
- ANTXR2 (ANTXR cell adhesion molecule 2)
- ADAMTS6 (ADAM metallopeptidase with thrombospondin type 1 motif 6)
- RPS24 (ribosomal protein S24)
- ANXA2 (annexin A2)
- ANK2 (ankyrin 2)
- SPIDR (scaffold protein involved in DNA repair)
- PARP14 (poly(ADP-ribose) polymerase family member 14)
- HMGB1 (high mobility group box 1)
- AHNAK (AHNAK nucleoprotein)
- PHC2 (polyhomeotic homolog 2)
- WWOX (WW domain containing oxidoreductase)
- MX2 (MX dynamin like GTPase 2)
- AOPEP (aminopeptidase O (putative))
- CCDC91 (coiled-coil domain containing 91)
- RSL1D1 (ribosomal L1 domain containing 1)
- PRKDC (protein kinase, DNA-activated, catalytic subunit)
- HSP90AA1 (heat shock protein 90 alpha family class A member 1)
- DDX17 (DEAD-box helicase 17)
- TPM4 (tropomyosin 4)
- KHDRBS1 (KH RNA binding domain containing, signal transduction associated 1)
- SERBP1 (SERPINE1 mRNA binding protein 1)
- TCF12 (transcription factor 12)
- ABL2 (ABL proto-oncogene 2, non-receptor tyrosine kinase)
- ZC3H12B (zinc finger CCCH-type containing 12B)
- LRBA (LPS responsive beige-like anchor protein)
- KRR1 (KRR1 small subunit processome component)
- AK1 (adenylate kinase 1)
- HNRNPU (heterogeneous nuclear ribonucleoprotein U)
- DHX9 (DExH-box helicase 9)
- CUL1 (cullin 1)
- NASP (nuclear autoantigenic sperm protein)
- CUX1 (cut like homeobox 1)
- NSMCE2 (NSE2 SUMO ligase component of SMC5/6 complex)
- SGMS2 (sphingomyelin synthase 2)
- CASP4 (caspase 4)
- FOXP1 (forkhead box P1)
- RPS2 (ribosomal protein S2)
- RAB3IP (RAB3A interacting protein)
- PNPT1 (polyribonucleotide nucleotidyltransferase 1)
- SAMD9 (sterile alpha motif domain containing 9)
- EFL1 (elongation factor like GTPase 1)
- PMEPA1 (prostate transmembrane protein, androgen induced 1)
- RPLP0 (ribosomal protein lateral stalk subunit P0)
- RPS15 (ribosomal protein S15)
- ZNFX1 (zinc finger NFX1-type containing 1)
- GSTO1 (glutathione S-transferase omega 1)
- NAA50 (N-alpha-acetyltransferase 50, NatE catalytic subunit)
- RPS6KA3 (ribosomal protein S6 kinase A3)
- RAD21 (RAD21 cohesin complex component)
- GALNT18 (polypeptide N-acetylgalactosaminyltransferase 18)
- CENPP (centromere protein P)
- GNB1 (G protein subunit beta 1)
- RASAL2 (RAS protein activator like 2)
- MAPK8 (mitogen-activated protein kinase 8)
- AGO2 (argonaute RISC catalytic component 2)
- IFIT3 (interferon induced protein with tetratricopeptide repeats 3)
- SERPINB1 (serpin family B member 1)
- RAI14 (retinoic acid induced 14)
- DNAJC5 (DnaJ heat shock protein family (Hsp40) member C5)
- ATAD2 (ATPase family AAA domain containing 2)
- RPS29 (ribosomal protein S29)
- BZW1 (basic leucine zipper and W2 domains 1)
- YWHAE (tyrosine 3-monooxygenase/tryptophan 5-monooxygenase activation protein epsilon)
- PTBP2 (polypyrimidine tract binding protein 2)
- DDX60 (DExD/H-box helicase 60)
- FCHSD2 (FCH and double SH3 domains 2)
